Organism: Homo sapiens
Source: Harmonizome dataset LINCS L1000 CMAP Signatures of Differentially Expressed Genes for Small Molecules
Set type: small molecule perturbation
Association: gene-small molecule associations by differential expression of gene following small molecule perturbation
Measurement: gene expression by L1000 assay

Increased expression (163):
TCN1, NCK2, KYNU, RXYLT1, ARHGAP32, CPD, HTATIP2, 1060P11.3, LCN2, IGF1R, CEMIP, GLRX, ABCC3, CDKN1C, STXBP2, GALNT7, TSPAN13, MAFF, TAF1D, TMPRSS3, MSLN, CD55, RBM47, LUC7L3, SFRP4,
N4BP2L2, SCYL3, SRPX, VEGFA, KLHDC2, PACSIN3, SST, MXRA5, POLD4, TTC17, MTUS1, GAS1, MYO6, SCNN1A, PI3, PRSS8, DDB2, RGS1, ELF3, MLPH, GPR137B, ABCA5, THBS3, S100A12, RGS2,
BNIP3L, CEACAM6, GULP1, ZKSCAN1, CLDN4, LAMP2, RTN2, MFAP5, ANKRD36B, C1QTNF3, STX1A, BCL2L1, RHCG, TSC22D3, LXN, MUC16, MAP7, TWIST1, IER3, RAP1GAP, CCNG2, WDR45, PTPN12, TPM2, CD59,
ZNF451, PLAGL1, WASHC4, DUSP4, CANT1, UPK3B, OPN3, S100A9, RSRP1, LGALS3, LRRFIP1, DUSP1, BAALC, GRB7, SNHG32, DEPTOR, TMEM63A, CRIP1, PCMTD2, SAT1, ASPH, RABAC1, AGR2, MARF1, NR4A2,
SLC16A6, IDUA, H2AC6, LINC00342, TOM1L1, MGLL, CDC42BPA, SLC12A2, LAMB1, S100P, AKAP9, MEIS1, UBXN4, YIPF3, ZNF217, SSPN, FOXO3, RND3, LOC100272216, POLR1D, FXYD3, GOLM1, GCNT3, ERBB3, NPAS2,
PRKCH, RBM25, TOB1, ITPR3, PAPSS2, HES1, CD46, GCC2, SPTLC2, MUC5B, APOD, GBP2, GDF15, TRIM2, ABCG1, DOCK9, NCOA3, SCGB2A1, DNAJC12, MVP, SECISBP2L, TPD52L1, PHF20, WIPI1, TSC22D1,
CSGALNACT1, HBP1, GALNT6, CMAHP, SERPINB1, NUCB2, SEL1L, ITGB5, GUSBP3, TMC5, SH3YL1, CAMK2N1, NUPR1

Decreased expression (146):
KIF18B HMGN2 BUB1 SDC2 NCAPG TAF5 LBR ATAD2 SFN NID1 DTL DLK1 RRM1 FEN1 NCAPH LYZ UBE2S PBK STMN1 KPNA2 MYBL2 AURKA GAL MKI67 TPSB2
HSPH1 BIRC5 CCL2 PUF60 H2AX HIGD1A PIMREG SUV39H1 IGL AGT CDKN2C NUSAP1 SMC4 FASN CDK1 MCM4 CHEK2 BEX1 CCNA2 VRK1 OIP5 KRT5 CDC25A CX3CR1 CCNF
SERPINA1 ENO1 GINS2 LTF DLGAP5 PRMT1 CDC20 MAOB UBE2C EBP PARP2 DNM1L RTN1 CDC42 C3 TPX2 SLC16A1 LYN TPSAB1 HMGB3 CXCL9 LAPTM5 TRMT5 ID1 NEK2
RRM2 DNAJA1 CDKN3 TUBB3 MMP7 LMNB2 MIS18A HSD17B10 TRA2B CENPA PEG10 POLR2E PLS1 CDCA3 LAGE3 LMNB1 PTTG1 CRYAB FOXM1 TMPO CENPE DONSON NCAM1 IGHM PLK1
H2AZ2 HLA-DQA1 CDCA8 TUBB4B TACC3 ADH1B DCK IGKV1-5 CKS2 PTGS1 TNFAIP3 CLU RANBP1 SRSF3 PPP2R1B PPIC HLA-DQB1 IGKV4-1 KIF4A RAD51C MYBL1 MELK MCM10 ABAT SRM
RFC4 TMEM97 HMGB2 ATP6V0E2 PTGDS TOR3A SPC25 ZWINT EGFR HLF NDC80 ACOT7 YKT6 H4C3 CEP55 SKP2 PRC1 ETS1 ACTN1 KIF15 PRPS1

Gene set: BRD-K29395450_PIK-93_SKBR3_24_h_10_um
